Organism: Homo sapiens
Source: Harmonizome dataset DeepCoverMOA Drug Mechanisms of Action
Set type: drug perturbation
Association: gene-small molecule associations by differential expression of gene following small molecule perturbation
Measurement: protein expression by mass spectrometry

High expression (100):
- ZG16B (zymogen granule protein 16B)
- HMGCR (3-hydroxy-3-methylglutaryl-CoA reductase)
- APOB (apolipoprotein B)
- PAH (phenylalanine hydroxylase)
- FDFT1 (farnesyl-diphosphate farnesyltransferase 1)
- HMGCS1 (3-hydroxy-3-methylglutaryl-CoA synthase 1)
- FGFBP1 (fibroblast growth factor binding protein 1)
- TSPAN3 (tetraspanin 3)
- NCOA4 (nuclear receptor coactivator 4)
- SQLE (squalene epoxidase)
- PCSK9 (proprotein convertase subtilisin/kexin type 9)
- IDI1 (isopentenyl-diphosphate delta isomerase 1)
- CYP51A1 (cytochrome P450 family 51 subfamily A member 1)
- MSMO1 (methylsterol monooxygenase 1)
- SCD (stearoyl-CoA desaturase)
- MVK (mevalonate kinase)
- PDCD4 (programmed cell death 4)
- HSD17B7 (hydroxysteroid 17-beta dehydrogenase 7)
- LRP10 (LDL receptor related protein 10)
- ACSS2 (acyl-CoA synthetase short chain family member 2)
- GJC1 (gap junction protein gamma 1)
- NBR1 (NBR1 autophagy cargo receptor)
- TAX1BP1 (Tax1 binding protein 1)
- LSS (lanosterol synthase)
- NR4A2 (nuclear receptor subfamily 4 group A member 2)
- AZGP1 (alpha-2-glycoprotein 1, zinc-binding)
- NEU1 (neuraminidase 1)
- LDLR (low density lipoprotein receptor)
- SC5D (sterol-C5-desaturase)
- LPIN1 (lipin 1)
- TM7SF3 (transmembrane 7 superfamily member 3)
- ZNF714 (zinc finger protein 714)
- ACAT2 (acetyl-CoA acetyltransferase 2)
- CDKN1A (cyclin dependent kinase inhibitor 1A)
- SLC6A17 (solute carrier family 6 member 17)
- DHCR7 (7-dehydrocholesterol reductase)
- CD63 (CD63 molecule)
- MVD (mevalonate diphosphate decarboxylase)
- MFAP3 (microfibril associated protein 3)
- NDFIP2 (Nedd4 family interacting protein 2)
- TMEM135 (transmembrane protein 135)
- ERG28 (ergosterol biosynthesis 28 homolog)
- P2RX4 (purinergic receptor P2X 4)
- TMEM59 (transmembrane protein 59)
- HAS3 (hyaluronan synthase 3)
- CECR2 (CECR2 histone acetyl-lysine reader)
- ITM2C (integral membrane protein 2C)
- ZNF664 (zinc finger protein 664)
- ADCY5 (adenylate cyclase 5)
- DHCR24 (24-dehydrocholesterol reductase)
- ABTB1 (ankyrin repeat and BTB domain containing 1)
- CEMIP (cell migration inducing hyaluronidase 1)
- RNF223 (ring finger protein 223)
- GLMP (glycosylated lysosomal membrane protein)
- ALDOC (aldolase, fructose-bisphosphate C)
- ABHD18 (abhydrolase domain containing 18)
- B9D1 (B9 domain containing 1)
- IGSF8 (immunoglobulin superfamily member 8)
- KCNN4 (potassium calcium-activated channel subfamily N member 4)
- FDPS (farnesyl diphosphate synthase)
- TNFRSF6B (TNF receptor superfamily member 6b)
- SLC37A1 (solute carrier family 37 member 1)
- SLC38A2 (solute carrier family 38 member 2)
- ERBB3 (erb-b2 receptor tyrosine kinase 3)
- MISP3 (MISP family member 3)
- DNAJB9 (DnaJ heat shock protein family (Hsp40) member B9)
- IFITM3 (interferon induced transmembrane protein 3)
- ZNF618 (zinc finger protein 618)
- ASB13 (ankyrin repeat and SOCS box containing 13)
- PLPP2 (phospholipid phosphatase 2)
- DUSP4 (dual specificity phosphatase 4)
- FN1 (fibronectin 1)
- TMEM200A (transmembrane protein 200A)
- SQSTM1 (sequestosome 1)
- TRIM2 (tripartite motif containing 2)
- GABARAPL1 (GABA type A receptor associated protein like 1)
- ZNF623 (zinc finger protein 623)
- ABHD3 (abhydrolase domain containing 3, phospholipase)
- H1-0 (H1.0 linker histone)
- RARG (retinoic acid receptor gamma)
- NHLRC3 (NHL repeat containing 3)
- APOE (apolipoprotein E)
- PET100 (PET100 cytochrome c oxidase chaperone)
- NME3 (NME/NM23 nucleoside diphosphate kinase 3)
- COQ4 (coenzyme Q4)
- NSDHL (NAD(P) dependent 3-beta-hydroxysteroid dehydrogenase NSDHL)
- FASN (fatty acid synthase)
- FADS1 (fatty acid desaturase 1)
- BCDIN3D (BCDIN3 domain containing RNA methyltransferase)
- MMAB (metabolism of cobalamin associated B)
- TMEM129 (transmembrane protein 129, E3 ubiquitin ligase)
- ITM2B (integral membrane protein 2B)
- FBXL8 (F-box and leucine rich repeat protein 8)
- PBXIP1 (PBX homeobox interacting protein 1)
- MCL1 (MCL1 apoptosis regulator, BCL2 family member)
- SERPINI1 (serpin family I member 1)
- ARHGEF10L (Rho guanine nucleotide exchange factor 10 like)
- PFKFB4 (6-phosphofructo-2-kinase/fructose-2,6-biphosphatase 4)
- SLC49A4 (solute carrier family 49 member 4)
- AREG (amphiregulin)

Low expression (99):
- CELSR3 (cadherin EGF LAG seven-pass G-type receptor 3)
- ALPK3 (alpha kinase 3)
- MCOLN2 (mucolipin TRP cation channel 2)
- RIPK4 (receptor interacting serine/threonine kinase 4)
- SMPD1 (sphingomyelin phosphodiesterase 1)
- NR1H2 (nuclear receptor subfamily 1 group H member 2)
- ODC1 (ornithine decarboxylase 1)
- TRAK2 (trafficking kinesin protein 2)
- ASAH1 (N-acylsphingosine amidohydrolase 1)
- LYRM1 (LYR motif containing 1)
- F3 (coagulation factor III, tissue factor)
- ACTBL2 (actin beta like 2)
- CIB1 (calcium and integrin binding 1)
- ZNF724 (zinc finger protein 724)
- SLX4IP (SLX4 interacting protein)
- KLF4 (KLF transcription factor 4)
- DENND2B (DENN domain containing 2B)
- GBA1 (glucosylceramidase beta 1)
- RND3 (Rho family GTPase 3)
- IFFO1 (intermediate filament family orphan 1)
- PPT1 (palmitoyl-protein thioesterase 1)
- IFFO2 (intermediate filament family orphan 2)
- KIZ (kizuna centrosomal protein)
- PLD6 (phospholipase D family member 6)
- SOCS2 (suppressor of cytokine signaling 2)
- TOR1AIP2 (torsin 1A interacting protein 2)
- ZRANB1 (zinc finger RANBP2-type containing 1)
- PPP1R26 (protein phosphatase 1 regulatory subunit 26)
- CCNA1 (cyclin A1)
- TOP2A (DNA topoisomerase II alpha)
- RCOR2 (REST corepressor 2)
- ARID5B (AT-rich interaction domain 5B)
- USB1 (U6 snRNA biogenesis phosphodiesterase 1)
- CTNNAL1 (catenin alpha like 1)
- TEC (tec protein tyrosine kinase)
- RRM2 (ribonucleotide reductase regulatory subunit M2)
- RAD51 (RAD51 recombinase)
- CMIP (c-Maf inducing protein)
- FMNL1 (formin like 1)
- MYH8 (myosin heavy chain 8)
- UBE2S (ubiquitin conjugating enzyme E2 S)
- SMTN (smoothelin)
- CCN1 (cellular communication network factor 1)
- TACC3 (transforming acidic coiled-coil containing protein 3)
- PCLAF (PCNA clamp associated factor)
- PTBP1 (polypyrimidine tract binding protein 1)
- PPP2R2D (protein phosphatase 2 regulatory subunit Bdelta)
- CCDC97 (coiled-coil domain containing 97)
- SYTL3 (synaptotagmin like 3)
- RPP21 (ribonuclease P subunit p21)
- THEMIS2 (thymocyte selection associated family member 2)
- PLK1 (polo like kinase 1)
- BCL2L12 (BCL2 like 12)
- NIN (ninein)
- AMACR (alpha-methylacyl-CoA racemase)
- MLH3 (mutL homolog 3)
- SLC25A26 (solute carrier family 25 member 26)
- CDCA2 (cell division cycle associated 2)
- DONSON (DNA replication fork stabilization factor DONSON)
- NAGS (N-acetylglutamate synthase)
- CSRP2 (cysteine and glycine rich protein 2)
- NFE2L1 (NFE2 like bZIP transcription factor 1)
- BUB1 (BUB1 mitotic checkpoint serine/threonine kinase)
- TMEM184C (transmembrane protein 184C)
- ZNF511 (zinc finger protein 511)
- SH3RF2 (SH3 domain containing ring finger 2)
- SLC39A14 (solute carrier family 39 member 14)
- LCORL (ligand dependent nuclear receptor corepressor like)
- CCNB1 (cyclin B1)
- PAWR (pro-apoptotic WT1 regulator)
- ZNF142 (zinc finger protein 142)
- SAPCD2 (suppressor APC domain containing 2)
- PITX1 (paired like homeodomain 1)
- GLI2 (GLI family zinc finger 2)
- KBTBD8 (kelch repeat and BTB domain containing 8)
- PHF19 (PHD finger protein 19)
- REV3L (REV3 like, DNA directed polymerase zeta catalytic subunit)
- DUSP5 (dual specificity phosphatase 5)
- GGACT (gamma-glutamylamine cyclotransferase)
- ELAPOR2 (endosome-lysosome associated apoptosis and autophagy regulator family member 2)
- TTLL5 (tubulin tyrosine ligase like 5)
- KIF20A (kinesin family member 20A)
- POLQ (DNA polymerase theta)
- CCNB2 (cyclin B2)
- ZIC2 (Zic family zinc finger 2)
- AP5S1 (adaptor related protein complex 5 subunit sigma 1)
- IGFBP6 (insulin like growth factor binding protein 6)
- FZD1 (frizzled class receptor 1)
- ANKRD2 (ankyrin repeat domain 2)
- CCNA2 (cyclin A2)
- TULP4 (TUB like protein 4)
- NFYB (nuclear transcription factor Y subunit beta)
- GATD1 (glutamine amidotransferase class 1 domain containing 1)
- KNSTRN (kinetochore localized astrin (SPAG5) binding protein)
- ARHGDIB (Rho GDP dissociation inhibitor beta)
- CHSY3 (chondroitin sulfate synthase 3)
- E2F7 (E2F transcription factor 7)
- RUNX3 (RUNX family transcription factor 3)
- ANLN (anillin, actin binding protein)

Gene set: H 89
Link: https://pubchem.ncbi.nlm.nih.gov/compound/449241
